Organism: Mus musculus
Source: Enrichr library RummaGEO DrugPerturbations 2025
Set type: genes differentially expressed after treatment with a drug or compound
Resource: https://rummageo.com/

Up-regulated or higher (1203):
Gngt2, Plppr3, Trpv2, Noct, Adora2b, Tor4a, Vat1l, Zfyve1, Mgst2, Add2, Traf3ip2, Paqr8, Aktip, Pik3cg, Pld1, Gask1b, Pygb, Atf6, Nlrp10, Kdm7a, Sdc3, Ano6, Tshz2, Hsd17b11, Atp9a,
Tarm1, Tcf19, Atp2b4, Cd53, Fbxl8, Pdia4, Ncoa3, Zfp365, Pecam1, Gda, Mfge8, Mmp13, Klhl6, Tbc1d4, Dop1a, Il2ra, F11r, Dock4, Ndst1, Nagk, Scn1a, Mmp12, Plxnc1, Ercc5, Tmem40,
Sox7, Rassf3, Xdh, Fgd6, Itprid2, Adam8, Itih5, Traf3ip3, Tamalin, Milr1, Ids, Ifnar1, Il18rap, Vcan, Cerk, Epha2, Glipr1, Plekha6, Depdc5, Itgb7, Ckb, Pls3, Dnai1, Ibtk, Fgd2,
Rab19, Maged1, Slc50a1, Lrrn3, Mbp, Rarb, Mdm2, Peak1, Me1, Havcr2, Sting1, P2rx1, Nicn1, Hip1, Irag1, Capg, Ctnna2, Zfp521, S100a6, Arhgef6, Nhsl1, Itga3, Aim2, Fam234a, Irf8,
Scpep1, Rfx5, Pla2g7, Icam1, Ccdc125, Dkkl1, Poglut1, Glrx, Rac2, Lin28a, Cdc42bpb, Trib1, Selenon, Trim56, Dcaf8, Bcl2l1, Stx11, Hic1, Gsr, Specc1, Ramp2, Plxnb2, Pacsin1, Tep1, Il6st,
Usp12, Vipas39, Kremen1, Ehmt2, Cda, Cyp26a1, Agap2, Tnfsf10, Dusp5, Chl1, Rnf149, Fuca1, Rel, Papss2, Cdkn1a, Gse1, She, Ltc4s, Rab32, Adgre5, Atp6v1c1, Smad9, Smad6, Pld2, Sema3c,
Fos, Cd2ap, Pld4, Cd33, Cmtm5, Mgst1, Glis2, Frrs1, Lama5, Slpi, Rom1, Csf2rb, Acvr1b, Abhd6, Calcoco1, Shisa5, Tspan13, Ptafr, Gak, Rarg, Nck2, Mllt6, Napsa, Itgb2, Sec16b,
Nucb1, Slc4a8, Arl8b, Upk1b, Rab5b, Itga5, Nxpe4, Parp9, Zbtb4, Lef1, Sptlc2, Arhgap9, Hif3a, Herc3, Kif13b, Aifm2, Rbm47, Rilpl1, Dlk1, Septin3, Ffar2, Gramd4, Lgalsl, Gata2, Pdrg1,
Chdh, Zc3h12d, Rai14, Cd52, Prag1, Ptpru, Rab39b, Plau, Ghrhr, Prrg2, Fzr1, Map2k4, Card11, Sapcd1, Serinc3, Pou3f1, Rgmb, Fnbp1, Rgs19, Zfp36l1, Clu, Yipf2, Nckap1l, Tbxas1, Mocos,
Gfi1, Hbp1, Parp12, Blcap, Alas1, Tsc22d1, Mcf2, Jup, Cemip2, Rhbdf2, Dmkn, Maoa, Maged2, Agpat3, Slc38a7, Nrp1, Gcnt1, Tmem215, Slc44a2, Glb1, Usp40, Gnpda1, Snap29, Smim14, B3gnt3,
P2rx7, Dock10, Leprot, Lif, Fam222b, Amotl1, Dennd11, Hbegf, Osm, Gp5, Ypel3, Dedd2, Plcl2, Tasl, Galnt2, Kcnip4, Slc12a6, Itm2a, Rbm43, Klf9, Ctsl, Sh3bp5, Hpse, Gramd1b, Tlr8,
Pdcd6ip, Adgrl1, Slc26a1, Selp, Abhd2, Pald1, Tmem135, Wwc2, Slc11a1, Itgb5, Igfbp5, Vim, Id2, Pbxip1, Serpinf1, Il27ra, Rassf9, Tmem260, Fads6, Trim26, Tspan31, Tulp3, Sntb2, Bin1, Itpripl1,
Mtmr3, Ctla4, Alg14, Pnp, Atp7b, Syngap1, Pea15a, Dnaaf3, Epb41l4b, Camkk1, Gab2, Mboat7, Capn5, Tmem38b, Ston1, Dglucy, Prtn3, Hck, Idh1, S100a4, Prkd3, Rnasel, Creb3, Rgl1, Pitpnm2,
Emilin1, Dnajc10, Slc66a3, Nlrx1, Pygl, Garre1, Tmc8, Tnni2, C1qtnf6, Socs2, Bmf, IFI27L2, Cd5, Ppard, Abcc3, Pgap6, Plxdc2, Prdx1, Arl6ip5, Otud7b, Ube2h, Gm2a, Adh5, Ca2, Cd34,
Nipal3, Csad, Lmbr1l, Ablim1, Luzp1, Procr, Atraid, Ptk2, Notch3, Ptges, Adgrg6, Pglyrp2, Csgalnact1, Gnaq, B4galt5, Id3, Unc93b1, Bicral, Sgms1, Ccpg1, Smad7, Plk2, Cd300lb, Layn, Anxa6,
Ankrd44, Tbc1d8, Etv1, Arid5b, Ttbk2, Mavs, Tmem176a, Klhl2, Egr1, Tmem268, Tcf24, Secisbp2l, Gpat3, Pnpla7, Cntnap1, Lcp2, Anpep, Tubb4a, Itm2c, Adcy7, Myo6, Tecpr1, Hdc, Rgs3, Slc8a1,
Epcam, Ptgfrn, Dkk2, Arhgef11, Sgk3, Clec4d, Mpp1, Ece1, Sox18, Khnyn, Dspp, Tmem176b, Crkl, Nxph4, Siae, Icos, Fut8, Prdx5, Alox5, Rabgap1, Lgals1, Pde4a, Itgav, Chd3, Sltm,
Clec5a, Pik3c2b, Esyt1, Mbd2, Cd81, Fzd4, Pi16, Cd74, Cd9, Sesn1, Jam2, Kcne3, Ush1g, Ttc21b, Hdac9, Mlkl, Thsd1, Polk, Lgmn, B3gnt7, Fam135a, Hsd3b7, Cytip, Ccr3, Ccl28,
Slc52a3, Tac4, Gfi1b, Hacd4, Cldn15, Myo15b, Atp2a2, Cd84, Sec31a, Plxnd1, Gpr146, Camkk2, Rbm38, Rcsd1, Cyb561a3, Glg1, Whrn, Ecm1, Asph, Sulf2, Tyrobp, Ccng2, Syt11, Abcg2, Lrch3,
Pcdh1, Erln, Rab29, Pglyrp1, Cdkn2c, Plekhm1, Anxa3, Atp6v1g1, Bst2, Klhl26, Gpsm3, Raph1, Stx3, Stim2, Cwf19l2, Acvrl1, Apobr, Nccrp1, Tmem200b, Tbc1d2, Tnfaip1, Adck5, Ccdc88b, Ifngr1, Cers4,
Nmi, Cds2, Rmdn2, Dlx2, Bcl2l11, Tnfsf9, Rsu1, Cpq, Zbtb7b, Msn, Axl, Tbc1d10c, Acvr1, Tmem71, P2ry14, Cep85l, Resf1, Ipo9, Tnfaip8, Plxnb1, Map4k4, Pcdha6, Batf3, Aga, Dram1,
Trim16, Cmtm8, Foxo3, Espnl, Fam174b, Klf5, Kcna3, Nbr1, Slc22a15, Cd300lf, Thbs3, Lcn2, Atp8b4, Parp14, Galnt11, Zfp287, Itgb4, Itpr3, Selplg, Tnks2, Npepps, Ugdh, Septin10, Hivep3, Ass1,
Mmp8, Tnfsf11, Mmd, Vsir, Mob3b, Osbpl5, Dio2, Bcl2l14, Laptm5, Ccdc112, Scp2, Lrrc28, Zdhhc12, Tmsb10, Sft2d2, Gramd1c, Klrg2, Gimap4, Ssh2, Dlx3, Wdr72, Crlf3, Cep170b, Atoh8, Iqgap1,
Rnf114, Tfe3, Ifngr2, Map3k12, Hkdc1, Rnase4, Slc44a1, Epb41l1, Rhod, Gimap1, Emilin2, Gck, Psap, Rhoj, Dgat1, Ulbp1, Timp3, B4galnt4, Tpm4, Ptgs1, Tifa, Abi3, Tbkbp1, Cyp39a1, Bcl9l,
Lamb3, Hspbp1, Prrg4, Il13ra1, Ctnna1, Rnf180, Spata6, Prkcd, Cast, Tmem164, Ctsd, Perp, Ccng1, Cdk18, Lsp1, Ttyh3, Niban2, Tbcel, Psrc1, Smap2, Snx4, Asah2, Slc9a1, Klk8, Cyp1b1,
Adamts6, Ermp1, Zmat3, Parp3, Ago4, Stat4, Irf5, Rpgrip1, Elf4, Pdlim5, St14, Kcnk5, Akap3, Nkx3-1, Nek6, Fnbp1l, Acp5, Slc39a8, Pstpip1, Mdh1, Tlr2, Disp2, Mgam, Pgap2, Wfs1,
Mapk8ip1, Arhgef17, Sell, Slc23a2, Cox6b2, Adamts9, Cass4, Traf4, Serpine2, Capn2, Selenop, Cd200r1, Ltb4r1, Npr1, Vamp5, Invs, Tmem59l, Ccdc92, Ulk1, Cldn1, Mamdc2, Ctsw, Dock7, Sct, Ptgr1,
Fxyd1, Slc22a3, Itgal, Krt80, Fut4, Igsf8, Abhd4, Cyth4, Abcb1b, Nfatc2, Gsap, Adgrg3, Itgb3, Myo1g, Extl3, St3gal5, Susd3, Phlda3, Spata6l, Slc18a1, Mapk14, Tjp1, HLA-DOB, Chn2, Etv5,
Col4a1, Lfng, Scara3, Lpcat2, Alox5ap, Rab37, Ccdc122, Tmem184b, Slc39a11, Prkar2a, Cradd, Tpst1, Abr, Tnfrsf10b, Anxa5, Nfil3, Zc4h2, Eif2d, Grb10, Adam17, Tmem43, Uchl1, Armcx4, Zfp740, Plaur,
Stn1, Arl11, Rigi, Hcls1, Tpd52, Ptp4a3, Ldlrap1, Inhba, Il15, Tes, Clec7a, Skil, Nol4l, Fmnl1, Atp6ap1, Tmed10, Rasl11a, Rasgrp1, Synpo, L1cam, Inka2, Ryr1, Spring1, Pstpip2, Tsen34,
Prune2, Myl12b, Ifitm10, Lix1, Nfkb1, Mgmt, Tubb3, Ano3, Por, Pcp4l1, Pros1, Fndc3b, Gsdmd, Ttpal, Gne, Cnrip1, Treml2, Sesn2, Khsrp, Sfmbt2, Calr, Rftn1, Wnk4, Armcx2, Sp100,
Lmna, Ifih1, Gnptab, Itsn1, Epas1, Dnajc6, Guca1a, Galnt6, Entpd1, Tgfbr2, Gabarapl1, Eeig1, Src, Myadm, Galnt3, Mgat4a, Diaph2, Dlg4, Shroom3, Tbc1d2b, Gclm, Exoc3, Fcgrt, Stx1a, Magi3,
Atp6v0a1, Hivep1, P2rx4, Slc35d1, Serpine1, Lamtor3, Endod1, Azin1, Txndc16, Coq8a, Fkbp10, Prelid3a, Smurf1, Irak2, Palm, Macir, Ahcyl2, Micall2, Itk, Cd48, Antxr2, Arhgef9, Nr2c1, Mbd5, Stard3nl,
Irf1, Sesn3, Naga, Ifit2, Hook1, Nlrc3, Ctnnd1, Lipa, Ikbke, Saraf, Rab11fip4, Plcb2, S100a10, Map4, Ocm, Nalf1, Nek9, Cyp26b1, Neurl3, Pkd1l3, Cask, Ipcef1, Bspry, Lamc1, Rps6ka3,
Snx2, Sh3kbp1, Dhrs3, Pgm3, Ppp1r16b, Elmo1, Slain1, Rasgrp3, Notch1, Olr1, Gprc5a, Adgre1, Pim1, Tjp2, Vsig10, Cobll1, Tmem243, Prdm2, Pde4d, Prr13, Tie1, Casp8, Rhoc, Tubb6, Fscn1,
Wnt2, Cebpe, Unc5c, Sh3d19, Zfp516, Samhd1, Scn1b, Spata13, Crispld2, Srgn, Susd6, Fhip1a, Fxyd5, Cd276, Hlx, Nxpe3, Arid5a, Mroh1, Frmd4a, Cdc42bpg, Nectin2, Mpzl1, Lcp1, Kank3, Sel1l,
Btla, Siglec1, Parvb, Ift46, Sema4c, Ggta1, Aen, Tmsb4x, Hk3, Cdc42se2, Gpam, Tbx21, Dyrk3, Gng2, Card6, Fam131a, Rbfox2, Epsti1, Pde10a, Pdia6, Slc15a3, Chrnb1, Gcnt2, Lrrc27, Erg,
Mdfi, Tfec, Camsap2, Oaf, Rilpl2, Cyp11a1, Tor3a, Rffl, Mxd4, Cyb5a, Ccdc80, Ero1b, Tmem51, Itm2b, Trem1, Man1c1, Cavin1, Iqcg, Frzb, Arl4c, Rbpms, Flrt3, Isg20, Rasgrp4, Ccr4,
Zswim4, Igsf9, Tcp11l1, Dmxl2, Mycbp2, Hopx, Shank1, Polg2, Cd24a, Cpne7, Fam120b, Pde8a, Arfgef3, Tcn2, Evi2a, Ripor2, Atp2a3, Vps37b, Trpm2, Myo1f, Nhsl3, Fmnl2, Steap4, HLA-DOA, Pag1,
Tcp11l2, Ephb2, Dgka, Pnpla6, Bpnt1, Tmem132a, Ptprn, Gpr68, Enah, Ncf1, Osbpl10, Kif1c, C1s1, C3ar1, Hpn, Tnfaip8l2, Pcyt1b, Pram1, Col4a2, Ei24, Tmem185a, Efemp1, Ltbp3, Inpp4a, Il2rg,
Adam9, Hlcs, F2rl1, Mkrn1, Ada, Tmem150b, Orai3, ZNF221, Ccr10, Parp8, Nckap1, Rab20, Nkg7, Slc39a6, L3mbtl3, Iffo2, Pnma8c, Smad3, Retreg3, Nog, Dusp7, C1rl, Clstn1, Adipor2, Ston2,
Shank3, Csrnp1, Abi2, Thy1, Antxr1, Fn1, Caskin2, Lbp, Gtsf1l, Esyt3, Tulp4, Camk2d, Nqo2, Ctsz, Arhgef3, Rbms2, Lmo7, Niban1, Cttnbp2nl, Cd180, Rcn3, Lrp5, Ehd2, Stab1, Tmem132c,
Tcf7l2, Aldh3b1, Dennd2d, Tmem109, Fosb, Oosp1, E2f2, Slc25a45, Prss57, Castor2, Degs1, Mcam, Pafah2, Nol4, Id1, Anxa1, Hspa5, Amot, Actr3b, Gmfg, Cd68, Tnc, Snx10, Sema3e, Wt1,
Retreg1, Spns2, Rnf169, Rtl9, Emp1, Pou6f1, Trh, Ift80, Zfp423, Eda2r, Klf3, Map3k3, Atp1a1, Tmem63b, Ptgis, Nbdy, Add3, Tmem273, Erbb3, Akr1e1, Slc26a6, Scube3, Lima1, Sgtb, Il10ra,
Gimap8, Mindy1, Il6, Cftr, Ca8, Gli3, Slc2a9, S1pr1, Ptprj, Hacd2, Ift122, Sema3a, Susd5, Zfp217, Clip3, Irf7, Pim2, Sh3bgrl2, Syk, Lpl, Slc16a4, Tmem154, Camk1d, Ak1, Cdh6,
Tnfsf13b, Tlr7, Prkag2, Plekhh3, Spint1, Rec8, Gapt, Aqp9, Phyh, Spg21, Rap1gap2, B4galnt3, Fam171a1, Hgf, Hand1, Osgin1, Jak2, Stard9, Ptpn6, Acy1, Slc35b4, Cxcr2, Shroom1, Nfam1, Abcd2,
Samd14, Lrrc32, Padi4, Plxnb3, Ezr, Tnni1, Slc19a2, Add1, Amigo2, Dnajb5, Cd82, Hormad2, Dse, Ccn3, Grk3, Dcxr, Cish, Igfbp4, Rab31, Klhl3, Osbpl3, Sparc, Ezh1, Bcorl1, Bcl3,
Stat3, Slc37a3, Septin1, Plekhb2, Akna, Gpr39, Ust, Kcnh2, Trio, Rnf10, Mlec, Lpxn, Itgam, Ptms, Lrrc49, Hoatz, Runx1, Slc25a12, Nsf, Plcl1, Neu3, Tmem229b, B4galt1, St6gal1, Exoc4,
Mettl27, Aldh1a3, Cd38

Down-regulated or lower (1131):
Aars1 Aarsd1 Abcb6 Abcf1 Abcf2 Abhd16a Acadm Acd Acin1 Aco1 Acp6 Acsl1 Acss1 Actl6a Actn1 Actr1b Actr3 Adgrl2 Adsl Afg3l2 Agap1 Aggf1 Agps Ahcy Ahcyl1
Ahsa1 Aimp2 Ak2 Ak4 Ak6 Akap8 Alad Aldh18a1 Aldh1l2 Aldh9a1 Alg2 Alyref Amfr Anapc5 Angpt1 Angptl2 Ank Ankle1 Ankrd13b Anp32a Anp32b Arl2 Arl6ip4 Armcx1 Asap1
Asns Atf4 Atf5 Atg12 Atg9b Atl2 Atp23 Atp5f1a Atp5f1b Atp5f1c Atp5mc3 Atp5mj Atp5mk Atp5pb Atp8a1 Atxn2l Aup1 Aurka Aurkb Azin2 B3gnt8 B4galt7 Bag1 Bag2 Banf1
Bcl7a Bend3 Bex3 Bicd2 Bltp3a Bms1 Bora Bpifc Brca1 Brd4 Brd8 Brip1 Btbd6 Btf3 Bub1 Bub1b Bub3 Bud31 C1qbp Cables1 Cactin Calml4 Cand1 Card9 Cars1
Cbx2 Ccdc12 Ccdc137 Ccdc25 Ccdc34 Ccdc6 Ccdc85c Ccdc93 Ccna2 Ccnb1 Ccnb2 Ccne1 Ccnj Ccnk Ccnl2 Cct2 Cct3 Cct4 Cct5 Cct6a Cct7 Cct8 Cd244a Cd44 Cdc14b
Cdc16 Cdc20 Cdc25a Cdc25c Cdc37 Cdc45 Cdc5l Cdc6 Cdca3 Cdca4 Cdca5 Cdca7 Cdca8 Cdh23 Cdk1 Cdk10 Cdk16 Cdk2ap1 Cdk4 Cdk8 Cdt1 Cdv3 Cdyl Cdyl2 Celsr2
Cenpa Cenph Cenpu Cenpv Cenpx Cep128 Cep89 Cercam Cfap20 Cfap298 Cfap418 Cfl1 Chaf1a Chaf1b Champ1 Chchd1 Chchd10 Chchd3 Chchd4 Chd1l Chlsn Chpf Chst11 Chsy1 Ciapin1
Cinp Cirbp Ciz1 Cks1b Clba1 Clcn6 Clic4 Clk3 Cln6 Clspn Cnih4 Cnn3 Cnot10 Col1a2 Col25a1 Commd10 Commd2 Cops3 Cops8 Coq5 Cox10 Cox11 Cox7a2 Cox7c Cpsf4
Creb5 Cryz Cryzl1 Cse1l Csnk1g2 Csnk2a2 Csnk2b Cstf2 Ctdsp1 Ctdspl Cth Ctnnal1 Ctps1 Ctsg Cxcr4 Cxxc1 Cyc1 Daam1 Dalrd3 Dazap1 Dbf4 Dcps Ddrgk1 Ddx1 Ddx18
Ddx20 Ddx21 Ddx23 Ddx28 Ddx39a Ddx39b Ddx4 Ddx42 Ddx51 Depdc1b Depp1 Dhfr Dhodh Dhx15 Dhx16 Dhx33 Diras2 Dkc1 Dlat Dmwd Dnaaf5 Dnajb1 Dnajc11 Dnajc15 Dnajc19
Dnajc21 Dnajc25 Dnajc9 Dnmt1 Dnttip2 Dpy30 Dtl Dus1l Dut Dvl2 Dxo Dync1li1 E2f4 E2f8 Ebna1bp2 Ecd Ech1 Echs1 Ednra Eef1d Eftud2 Eif1ad Eif2b3 Eif2s2 Eif3b
Eif3f Eif3g Eif3i Eif4a3 Eif4b Eif4ebp1 Eif4h Eif5a Eif6 Emg1 Enkd1 Enoph1 Entpd6 Entr1 Epm2a Eprs1 Ercc8 Erh Etaa1 Ewsr1 Exosc2 Exosc3 Exosc8 Extl1 F13a1
F2rl3 Faap100 Faap24 Fads1 Fads2 Faf1 Fam171a2 Fam50a Far2 Farsa Farsb Fbl Fbxl15 Fbxo5 Fbxo7 Fbxo9 Fdx2 Fen1 Fgf3 Fip1l1 Fkbp2 Fkbp4 Fosl2 Frmpd1 Fsaf1
Ftsj3 Fubp1 Fubp3 Fzd5 G3bp1 Galc Gars1 Gcsh Get4 Gfm1 Gga2 Gid4 Gins4 Glrx5 Gmnn Gmpr Gmps Gnb1 Gng12 Gnl2 Gnl3 Golga2 Golt1b Gpd1l Gphr
Gpt2 Grhpr Grm4 Grsf1 Gsn Gspt1 Gtf2f1 Gtf3c4 Gypc Gys1 Gzf1 Gzmb H3-3A Hars1 Haspin Hat1 Haus1 Haus5 Haus7 Hax1 Hdgf Hdgfl2 Hdhd2 Heatr3 Helb
Herpud1 Hes6 Higd1a Hira Hirip3 Hjurp Hmga1 Hmgb3 Hmgn2 Hnf4a Hnrnpab Hnrnpd Hnrnpdl Hnrnpf Hnrnpl Hnrnpll Hnrnpu Hnrnpul1 Hnrnpul2 Homer2 Hp1bp3 Hpgd Hras Hrob Hsd17b1
Hsdl1 Hspa14 Hspa9 Hspd1 Hspe1 Htra2 Iah1 Iars1 Iars2 Idh2 Idh3a Idh3g Ier2 Ifrd1 Ifrd2 Ift20 Ikzf1 Ilf2 Ilf3 Ilk Ilkap Impa2 Impdh2 Incenp Ing1
Ing2 Ing5 Inip Insig1 Ints7 Ipo5 Iqgap2 Irs1 Irs2 Isg20l2 Isy1 Itga8 Jade1 Jag1 Jarid2 Jmjd6 Jpt1 Kars1 Kat2a Kctd3 Kdm1a Kdm2b Khdrbs3 Khsrp KIAA0930
Kif11 Kif15 Kif20a Kif22 Kif23 Kif26b Kit Klhdc2 Klhl21 Knstrn Kpna2 Kpnb1 Kti12 Ktn1 L2hgdh Larp1 Las1l Ldha Dld Lemd2 Lgals9 Lhfpl2 Llph Lmnb1 Lmnb2
Lmo4 Lonp1 Lonrf1 Lonrf3 Lpar1 Lratd1 Lrfn4 Lrpprc Lrrc40 Lrrc8d Lsg1 Lsm11 Lsm14b Lsm3 Ltbp1 Lyar Lztfl1 Macroh2a2 Mad1l1 Mad2l1 Magohb Man2c1 Map2k5 Map2k7 Map3k4
Mars1 Mars2 Mat2a Maz Mcm10 Mcm2 Mcm3 Mcm4 Mcm5 Mcm6 Mcm7 Mcrip2 Mdga1 Mdh2 Me2 Med22 Meis2 Melk Metrn Mettl1 Mettl9 Mex3b Mex3c Mix23 Mllt3
Mnd1 Mogs Morf4l2 Mphosph10 Mrpl11 Mrpl12 Mrpl14 Mrpl18 Mrpl22 Mrpl3 Mrpl39 Mrpl49 Mrpl51 Mrpl52 Mrpl57 Mrps10 Mrps22 Mrps23 Mrps26 Mrps35 Mrps7 Mrps9 Mrtfa Mta1 Mta2
Mtarc2 Mtbp Mtfr1l Mthfd1 Mthfd1l Mthfd2 Mtres1 Mtss2 Mtx1 Mus81 Myb Mybl2 Mycbp Myg1 Myo16 Myo1e N4bp3 Naa25 Naa40 Naaa Nabp2 Naca Nadk Nadk2 Nars1
Nasp Nat10 Ncam1 Ncapd2 Ncapd3 Ndc1 Ndc80 Ndufb10 Ndufb5 Ndufs1 Ndufs7 Ndufs8 Ndufv2 Nek1 Nelfa Nelfb Nfix Nfkb2 Nfx1 Nfyb Nhp2 Nifk Nlrp3 Nmd3 Nmnat3
Nob1 Noc2l Noc3l Noc4l Nol11 Nol7 Nolc1 Nop16 Nop2 Nop56 Nop58 Npepl1 Nphp1 Npm1 Npm3 Nrm Nsl1 Nsmce4a Nsmf Nsun2 Nt5dc2 Ntn4 Nuak1 Nubp2 Nudt19
Nudt5 Nuf2 Nufip1 Nup107 Nup133 Nup155 Nup160 Nup35 Nup37 Nup43 Nup50 Nup54 Nup62 Nup85 Nxf1 Nxn Nxt1 Oat Odc1 Opa3 Orc2 Orc6 Oxct1 Oxnad1 P2rx3
Pa2g4 Pabpc4 Pabpn1 Pacs1 Pafah1b3 Pals2 Pan3 Patz1 Paxbp1 Pbdc1 Pbk Pcbd1 Pcbp2 Pcmt1 Pcna Pcsk9 Pdap1 Pdcd11 Pdcd5 Pde12 Pdhb Pdk1 Pdp1 Pdss1 Pdxk
Pes1 Pfkm Pgk1 Pgp Phb1 Phb2 Phf10 Phf23 Phgdh Phpt1 Pin1 Pip4k2a Pip4k2b Pip5k1b Pitpnb Pkmyt1 Pld6 Plk1 Plk4 Plod1 Plpp5 Plrg1 Pmf1 Pmpcb Pola2
Pold1 Pold2 Pold3 Poldip2 Pole2 Pole3 Rpa2 Polr1b Polr1c Polr1g Polr2d Polr2f Polr2m Polr3e Pomp Ppa2 Ppan Ppargc1b Ppfia1 Ppic Ppid Ppie Ppif Ppm1a Ppm1g Ppp1r12a
Ppp1r14b Ppp1r15a Ppp1r37 Ppp1r7 Ppp2ca Ppp2r2d Ppp5c Pradc1 Prc1 Prdm4 Prdx3 Prelid2 Prim2 Prkab1 Prkag1 Prkca Prkrip1 Prmt1 Prmt3 Prmt5 Prmt7 Prodh Proser1 Prpf19 Prpf3
Prps1 Psat1 Psmb7 Psmb8 Psmc1 Psmc3 Psmd1 Psmd12 Psmd6 Psmd7 Psmd9 Psme3 Psme3ip1 Psmg1 Psph Ptcd2 Ptcd3 Ptgds Ptges2 Ptgr3 Ptov1 Ptpmt1 Ptpn11 Pttg1 Purg
Pus1 Pus7 Pwp1 Pxylp1 Pycr1 Pym1 Qdpr R3hcc1 Rab11fip3 Rab24 Rab28 Rabggtb Rabl6 Rad21 Rad23a Rad51ap1 Rad9a Ranbp1 Rangap1 Rangrf Rars1 Rasgrp2 Rassf1 Raver1 Rbbp4
Rbbp5 Rbm10 Rbm22 Rcc1 Rcc1l Rcc2 Rcor2 Rdh11 Recql4 Reep5 Rer1 Rexo4 Rfc4 Rfc5 Rfng Rheb Rhoa Rictor Ring1 Riok1 Rmdn3 Rmnd5b Rnaseh2a Rnaseh2b Rnf126
Rnf141 Rnf144a Rnf187 Rnf4 Rnps1 Rp9 Rpa3 Rpap3 Rpf1 Rpia Rpl22 Rpl36al Rpl7l1 Rps29 Rpsa Rpusd3 Rrm1 Rrm2 Rrp8 Rrp9 Rrs1 Rsl1d1 Rsl24d1 Rtca Rtcb
Rtel1 Rttn Rundc3b Ruvbl1 Ruvbl2 Ryr2 Samd5 Samm50 Sapcd2 Sars1 Sart3 Satb1 Sav1 Scaf8 Sclt1 Sdad1 Sdhd Sec13 Sec61a2 Sec61b Septin11 Serinc5 Setd1a Sf3a1 Sf3a2
Sf3a3 Sf3b1 Sf3b2 Sf3b4 Sfswap Sgo1 Sh2b1 Shld3 Shmt1 Shmt2 Siah2 Sin3a Sirpa Ska2 Ska3 Slc16a1 Slc16a12 Slc16a6 Slc19a1 Slc20a1 Slc25a15 Slc25a3 Slc25a33 Slc25a5 Slc2a1
Slc39a7 Slc43a1 Slc43a3 Slc6a9 Slc7a3 Slc7a1 Slc7a6 Slc7a6os Slco3a1 Smc1a Smc3 Smpd3 Smyd2 Snapc2 Snip1 Snrnp25 Snrnp27 Snrnp40 Snrpa1 Snrpb Snrpc Snrpd1 Snrpd2 Snrpd3 Snrpg Snu13
Snx5 Snx9 Socs6 Sod2 Spag5 Spata24 Spc24 Spcs2 Spdl1 Spidr Spink4 Spout1 Sppl3 Spsb4 Srfbp1 Srm Srp68 Srp9 Srprb Srrm1 Srsf2 Srsf4 Srsf5 Srsf7 Ss18l2
Ssbp2 Ssrp1 Ssx2ip Stard7 Stip1 Stk24 Stk40 Stmn1 Stoml2 Strap Strbp Stub1 Stxbp4 Sub1 Suclg2 Suds3 Sun1 Supt16 Suv39h1 Swi5 Syce2 Syde2 Sympk Syngr1 Tacc3
Tada2b Taf10 Taf1d Taf5 Tamm41 Tap2 Tars1 Tax1bp1 Tbc1d31 Tcerg1 Tcf3 Tcof1 Tcp1 Tdg Tdp1 Tedc1 Tex2 Tex9 Tfam Tfap4 Tfdp1 Tgfbi Tgfbrap1 Tgif2 Tgm2
Tgm3 Thbs1 Thbs2 Thoc3 Thoc6 Thrap3 Ticrr Timeless Timm13 Timm17a Timm17b Timm29 Timm50 Timm8a1 Tinf2 Tipin Tk1 Tle5 Tm7sf2 Tmed1 Tmem108 Tmem11 Tmem201 Tmem234 Tmem248
Tmem39a Tmem86a Tnfrsf1b Tomm22 Tomm40 Tomm5 Top2a Tpi1 Tprn Tpx2 Trim27 Trim28 Trip13 Trmt10a Trmt10c Trmt6 Tsc22d3 Tshz1 Tsr1 Tsr2 Tssc4 Ttk Ttc27 Ttll12 Tuba1b
Tuba8 Tubb4a Tubb4b Tufm Tusc1 Txn2 Txnl1 Txnrd1 Txnrd3 U2af1 U2af2 Uap1l1 Uba2 Ube2g2 Ube2i Ube2j2 Ubl4a Ubp1 Ubtf Ubxn1 Uchl5 Uhrf1 Umps Unc119b Unc5a
Uqcrc2 Uqcrq Usp1 Usp10 Usp39 Usp48 Utp15 Utp18 Vamp3 Vars1 Vdac1 Vdac2 Vdac3 Vegfa Vit Vps29 Blm Vrk1 Wbp11 Wdhd1 Wdr12 Wdr18 Wdr36 Wdr43 Wdr46
Wdr5 Wdr74 Wdr75 Wdr77 Wrap53 Wrn Wsb1 Xpc Xpo4 Xpot Xrcc6 Yars1 Ybx1 Ybx3 Yrdc Ythdf1 Zbtb11 Zbtb17 Zc3h14 Zc3h18 Zcchc9 Zfp36l2 Zfp598 Zfp629 Zfp639
Zfp703 Zmynd19 Zpr1 Zwint

Gene list: GSE110178 5 V 3 TRANYLCYPROMINE MOUSE
Study: GSE110178
